Organism: Homo sapiens
Source: Harmonizome dataset NIBR DRUG-seq U2OS MoA Box Gene Expression Profiles
Set type: drug perturbation
Association: gene-drug perturbation associations by differential expression of gene following drug perturbation
Measurement: gene expression by RNA-seq

Increased expression (67):
- RPS15A (ribosomal protein S15a)
- EIF4EBP1 (eukaryotic translation initiation factor 4E binding protein 1)
- RPL13A (ribosomal protein L13a)
- DDIT4 (DNA damage inducible transcript 4)
- RPS18 (ribosomal protein S18)
- RPL37 (ribosomal protein L37)
- CDPF1 (cysteine rich DPF motif domain containing 1)
- RPL34 (ribosomal protein L34)
- CEBPB (CCAAT enhancer binding protein beta)
- UPP1 (uridine phosphorylase 1)
- FHL2 (four and a half LIM domains 2)
- COX7C (cytochrome c oxidase subunit 7C)
- MTHFD2 (methylenetetrahydrofolate dehydrogenase (NADP+ dependent) 2, methenyltetrahydrofolate cyclohydrolase)
- GDF15 (growth differentiation factor 15)
- SCD (stearoyl-CoA desaturase)
- LARP6 (La ribonucleoprotein 6, translational regulator)
- RSL24D1 (ribosomal L24 domain containing 1)
- TRIB3 (tribbles pseudokinase 3)
- NUPR1 (nuclear protein 1, transcriptional regulator)
- ASS1 (argininosuccinate synthase 1)
- CHAC1 (ChaC glutathione specific gamma-glutamylcyclotransferase 1)
- NNMT (nicotinamide N-methyltransferase)
- FDXR (ferredoxin reductase)
- RPS14 (ribosomal protein S14)
- PCK2 (phosphoenolpyruvate carboxykinase 2, mitochondrial)
- SQSTM1 (sequestosome 1)
- RPL12 (ribosomal protein L12)
- ATF4 (activating transcription factor 4)
- PYCR1 (pyrroline-5-carboxylate reductase 1)
- FTH1 (ferritin heavy chain 1)
- TPT1 (tumor protein, translationally-controlled 1)
- RPL30 (ribosomal protein L30)
- RPS8 (ribosomal protein S8)
- RPS27 (ribosomal protein S27)
- RPL10A (ribosomal protein L10a)
- IL18 (interleukin 18)
- RPL31 (ribosomal protein L31)
- RPL27A (ribosomal protein L27a)
- TXNRD1 (thioredoxin reductase 1)
- SYTL1 (synaptotagmin like 1)
- RPL9 (ribosomal protein L9)
- RPS17 (ribosomal protein S17)
- FKBP9 (FKBP prolyl isomerase 9)
- CCND2 (cyclin D2)
- FAU (FAU ubiquitin like and ribosomal protein S30 fusion)
- MMP1 (matrix metallopeptidase 1)
- RPS27L (ribosomal protein S27 like)
- RPLP1 (ribosomal protein lateral stalk subunit P1)
- RPL27 (ribosomal protein L27)
- GPX1 (glutathione peroxidase 1)
- SLC3A2 (solute carrier family 3 member 2)
- RPS4X (ribosomal protein S4 X-linked)
- DDIT3 (DNA damage inducible transcript 3)
- RPL23 (ribosomal protein L23)
- GLRX (glutaredoxin)
- WIPI1 (WD repeat domain, phosphoinositide interacting 1)
- MDK (midkine)
- BLVRB (biliverdin reductase B)
- CA3 (carbonic anhydrase 3)
- SLC1A5 (solute carrier family 1 member 5)
- SMAD2 (SMAD family member 2)
- TMSB10 (thymosin beta 10)
- TXNIP (thioredoxin interacting protein)
- RPS16 (ribosomal protein S16)
- TSTD1 (thiosulfate sulfurtransferase like domain containing 1)
- RPS3A (ribosomal protein S3A)
- MRPL13 (mitochondrial ribosomal protein L13)

Decreased expression (35):
- DHRS2 (dehydrogenase/reductase 2)
- JPT1 (Jupiter microtubule associated homolog 1)
- TUBB (tubulin beta class I)
- TUBB4B (tubulin beta 4B class IVb)
- RPS7 (ribosomal protein S7)
- CDC20 (cell division cycle 20)
- BIRC5 (baculoviral IAP repeat containing 5)
- RRM2 (ribonucleotide reductase regulatory subunit M2)
- TACC3 (transforming acidic coiled-coil containing protein 3)
- PSMD2 (proteasome 26S subunit ubiquitin receptor, non-ATPase 2)
- UBE2C (ubiquitin conjugating enzyme E2 C)
- ACTG1 (actin gamma 1)
- TPI1 (triosephosphate isomerase 1)
- RNF126 (ring finger protein 126)
- KIF2C (kinesin family member 2C)
- CENPM (centromere protein M)
- BMP4 (bone morphogenetic protein 4)
- TUBA1B (tubulin alpha 1b)
- ZMAT5 (zinc finger matrin-type 5)
- DTYMK (deoxythymidylate kinase)
- VPS72 (vacuolar protein sorting 72 homolog)
- COTL1 (coactosin like F-actin binding protein 1)
- TAGLN (transgelin)
- CENPX (centromere protein X)
- SIVA1 (SIVA1 apoptosis inducing factor)
- TRIM28 (tripartite motif containing 28)
- CCT7 (chaperonin containing TCP1 subunit 7)
- MCM3 (minichromosome maintenance complex component 3)
- TRMU (tRNA mitochondrial 2-thiouridylase)
- RAB8A (RAB8A, member RAS oncogene family)
- DNAJC8 (DnaJ heat shock protein family (Hsp40) member C8)
- LAMC2 (laminin subunit gamma 2)
- TK1 (thymidine kinase 1)
- HSPA1A (heat shock protein family A (Hsp70) member 1A)
- LRPAP1 (LDL receptor related protein associated protein 1)

Gene set: CB-45-VH79_10uM
Dose=10uM (Novartis)
